Organism: Mus musculus (genes given as human orthologs)
Source: Harmonizome dataset GEO Signatures of Differentially Expressed Genes for Gene Perturbations
Set type: gene perturbation
Association: gene-gene associations by differential expression of gene A following perturbation of gene B
Measurement: gene expression by microarray

Increased expression (241):
ACAA2 ACTB ADCY4 AHRR AKNAD1 ANKRD54 APBB3 APOF ARL13A ATF3 BEX4 BMP2 BOK C1QA CABP2 CACNA1E CANX CCDC17 CCDC175 CCDC3 CCDC54 CCDC81 CCN2 CDH11 CDH18
CHRNG CIDEB CLCA2 CLEC4C CNPPD1 COL6A1 CORO1A CPXM1 CRELD1 CRISP1 CRPPA CSNK2A2 CTNNA2 CXCR3 CYB5R1 CYP2C8 DENND2B DHRS11 DLX6 DNAAF6 DNAH17 DNAI3 DRAXIN DRC10 DTD2
DUSP23 DUSP26 ECEL1 EHD3 ELMOD2 EPHX4 ETFA F13B FAM217A FAT2 FGF20 FGF8 FOXN4 FSTL1 G6PC2 GALNT1 GATAD1 GDAP2 GJB5 GJC2 GLRB GPR33 GRID2IP HAAO HAO1
HCAR2 HEY2 HMGXB3 HMX1 HMX2 HPCAL4 HSDL1 IQUB ISYNA1 IYD IZUMO4 JOSD2 KCNA3 KCNQ1 KHDC1L KIF2B KIRREL1 KLHDC10 KRT35 KRTCAP3 LDLR LIPK LMAN1L LOC102723899 LRTM2
MAL2 MARCHF9 MATN2 MB21D2 MBNL3 MIA2 MICALL1 MIP MKRN3 MMP2 MMS19 MORN4 MPEG1 MRPL32 MTMR6 MVB12B MYCBP2 MYH1 MYMK MYOM3 NCMAP NDEL1 NDUFS4 NECAB1 NGB
NHERF4 NHSL2 NLGN2 NOP58 NR0B2 OGN OIT3 OLA1 OR52N4 PA2G4 PAK6 PALMD PATL2 PCDHA12 PDK4 PFKFB1 PGLYRP1 PI4K2B PLA2G12A PLA2G12B PLA2G5 PLCXD3 PNMA3 PPARGC1A PPIL6
PPM1N PPP1R13L PPP2R2B PRKG1 PSD2 PTGR3 PTPN23 PUS10 PWWP2B PYROXD2 QPCT RAB44 RAB5C RABEPK RACGAP1 RAD54B RAPSN RBM19 RFX4 RGN RGS11 RHOA RHOT2 RNF123 ROCK1
RPP25 SCN4B SELPLG SEPTIN3 SFT2D1 SHTN1 SKIC8 SLC28A3 SLC35B3 SLC51B SMARCA1 SNCG SNX20 SNX29 SOX30 SPCS2 SPINT4 SRGAP1 SSH3 STAC3 STK10 STX7 SUB1 SULT1B1 SULT2B1
SULT6B1 SYF2 TACR1 TBXT TIE1 TMEFF2 TMEM130 TMEM171 TMEM184A TMEM70 TMIGD1 TMPRSS11F TMPRSS15 TMT1A TNMD TNNC2 TOP1 TOX4 TPBG TSNAXIP1 TSSK6 TTC12 TTLL10 TUBGCP2 TWIST1
UBAP2 UBL7 UBQLN2 UFSP2 VPS13B XIRP1 YBEY YY1 ZBTB1 ZBTB32 ZCCHC8 ZFP42 ZNF354A ZNF354B ZNF354C ZNF451

Decreased expression (224):
ACP7, ADAD1, ADCY2, ADGRG5, ALG14, AMBP, ANAPC2, ANKRD10, ANXA4, AP3B1, APIP, ARHGAP33, ARHGAP44, ARK2C, ARSA, ART3, ASAP3, ATF2, BAP1, BHLHE22, BHLHE40, BICD2, BRCC3, CALHM4, CALHM6,
CASQ1, CAV2, CCNA1, CD14, CD8B, CDH15, CDKN1A, CFTR, CHST12, CLPB, COP1, CPB1, CPNE7, CRHR1, CRISP2, CSF1R, CSF3, CSGALNACT1, CST11, CST6, CTTN, DBT, DCST1, DDN, DDX25,
DFFB, DUSP22, EBF2, EEF1E1, EFCAB9, EIF1AX, ELK3, ELMO3, ENTPD1, ESYT3, FHDC1, FMNL3, FXYD6, GBA1, GBE1, GFPT1, GGT6, GJA4, GLIPR1L2, GLIS3, GLTP, GPX8, GXYLT2, HARS1, HGSNAT,
HIVEP3, HOXA2, HOXC8, HSPA9, HTRA4, IL18BP, IL1R2, IL21, IL9, IPMK, JAK2, KBTBD4, KCNE2, KLF15, KLF2, KRT83, LAG3, LCN2, LMAN1, LMNA, LOC389895, LRCH2, LRG1, LRRC24, LSM1,
LYG2, MEGF6, MEIS3, MFSD6L, MGAT4C, MIXL1, MOCS2, MPDZ, NCLN, NCOA2, NDUFA11, NEK5, NEMP1, NKD1, NKX6-2, NLRP3, NNAT, NR2F1, NSD3, NT5C1B, NUCB1, NUPR1, OR4C3, OR5D16, OTOR,
OTX2, PADI1, PAK2, PAQR7, PCNA, PDCD6, PGBD5, PGM3, PHAX, PHF2, PIP5KL1, PKN3, PLAAT5, PLPP3, PLPPR2, PLXND1, POLE2, PPP1R9A, PPP2R2A, PPP4R3B, PRMT2, PRND, PRPF40B, PSCA, PTPRM,
RASD2, RBM12B, RECQL4, RGL3, RLN1, RNF128, RNF186, RP1L1, RPL15, RSPH1, RWDD2B, SAPCD1, SELENOV, SERPINA7, SF3A1, SF3B5, SLC12A6, SLC12A7, SLC30A5, SLC38A1, SLC41A3, SMARCAL1, SMARCE1, SMIM22, SOWAHA,
SPATA6, SPZ1, SSB, ST6GALNAC2, STK40, STOML2, SULT1E1, SYCE1L, SYCP1, SYS1, TEX38, TGFBRAP1, TJP2, TKT, TLCD2, TM9SF3, TMC4, TMEM164, TMEM213, TMEM68, TNFRSF21, TPH2, TPM3, TPTE2, TRAM1L1,
TREH, TRHDE, TRIML1, TRPA1, TSEN15, TSPYL1, TTC39A, TUBB4A, TUBG2, UBASH3A, UBASH3B, UFD1, UMOD, VGLL1, VLDLR, VPS37D, VSIG4, WFDC5, WNT16, YEATS4, ZMYND11, ZNF236, ZNF282, ZNF521

Gene set: DICER1_KO_GDS4504_582_mouse_bone marrow granulocyte-macrophage progenitors
Study: GDS4504
Link: http://www.ncbi.nlm.nih.gov/geo/query/acc.cgi?acc=GDS4504
